Organism: Homo sapiens
Source: Harmonizome dataset LINCS L1000 CMAP Signatures of Differentially Expressed Genes for Small Molecules
Set type: small molecule perturbation
Association: gene-small molecule associations by differential expression of gene following small molecule perturbation
Measurement: gene expression by L1000 assay

Increased expression (81):
- 1060P11.3
- ABCC3 (ATP binding cassette subfamily C member 3)
- AHNAK2 (AHNAK nucleoprotein 2)
- ALCAM (activated leukocyte cell adhesion molecule)
- AMIGO2 (adhesion molecule with Ig like domain 2)
- ASS1 (argininosuccinate synthase 1)
- CCNG2 (cyclin G2)
- CD55 (CD55 molecule (Cromer blood group))
- CD59 (CD59 molecule (CD59 blood group))
- CEBPA (CCAAT enhancer binding protein alpha)
- CYP4B1 (cytochrome P450 family 4 subfamily B member 1)
- CYP51A1 (cytochrome P450 family 51 subfamily A member 1)
- DEPTOR (DEP domain containing MTOR interacting protein)
- DHCR24 (24-dehydrocholesterol reductase)
- DHCR7 (7-dehydrocholesterol reductase)
- DKK3 (dickkopf Wnt signaling pathway inhibitor 3)
- DUSP22 (dual specificity phosphatase 22)
- EBP (EBP cholestenol delta-isomerase)
- ETV1 (ETS variant transcription factor 1)
- EZR (ezrin)
- FADS1 (fatty acid desaturase 1)
- FCGBP (Fc gamma binding protein)
- FDFT1 (farnesyl-diphosphate farnesyltransferase 1)
- FDPS (farnesyl diphosphate synthase)
- FN1 (fibronectin 1)
- FOXO4 (forkhead box O4)
- FST (follistatin)
- GAS6 (growth arrest specific 6)
- GPX3 (glutathione peroxidase 3)
- HBP1 (HMG-box transcription factor 1)
- HMGCR (3-hydroxy-3-methylglutaryl-CoA reductase)
- HMGCS1 (3-hydroxy-3-methylglutaryl-CoA synthase 1)
- HPGD (15-hydroxyprostaglandin dehydrogenase)
- HSD17B7 (hydroxysteroid 17-beta dehydrogenase 7)
- ICAM1 (intercellular adhesion molecule 1)
- IDI1 (isopentenyl-diphosphate delta isomerase 1)
- IDS (iduronate 2-sulfatase)
- INSIG1 (insulin induced gene 1)
- IRS2 (insulin receptor substrate 2)
- ITGA3 (integrin subunit alpha 3)
- ITPR3 (inositol 1,4,5-trisphosphate receptor type 3)
- KLHL24 (kelch like family member 24)
- KRT19 (keratin 19)
- LDLR (low density lipoprotein receptor)
- LGR4 (leucine rich repeat containing G protein-coupled receptor 4)
- LINC00342 (long independently transcribed non-coding RNA 342)
- LPIN1 (lipin 1)
- LSS (lanosterol synthase)
- LXN (latexin)
- MBNL2 (muscleblind like splicing regulator 2)
- MLPH (melanophilin)
- MS4A1 (membrane spanning 4-domains A1)
- MSMO1 (methylsterol monooxygenase 1)
- MTSS1 (MTSS I-BAR domain containing 1)
- NPIPB3 (nuclear pore complex interacting protein family member B3)
- ORAI3 (ORAI calcium release-activated calcium modulator 3)
- PAWR (pro-apoptotic WT1 regulator)
- PBXIP1 (PBX homeobox interacting protein 1)
- PEG10 (paternally expressed 10)
- PRG2 (proteoglycan 2, pro eosinophil major basic protein)
- PRKAR1A (protein kinase cAMP-dependent type I regulatory subunit alpha)
- RALGDS (ral guanine nucleotide dissociation stimulator)
- RTN2 (reticulon 2)
- SC5D (sterol-C5-desaturase)
- SCD (stearoyl-CoA desaturase)
- SFTPC (surfactant protein C)
- SFTPD (surfactant protein D)
- SGCE (sarcoglycan epsilon)
- SQLE (squalene epoxidase)
- SQSTM1 (sequestosome 1)
- SREBF2 (sterol regulatory element binding transcription factor 2)
- SRPX (sushi repeat containing protein X-linked)
- ST6GAL1 (ST6 beta-galactoside alpha-2,6-sialyltransferase 1)
- SULT1A1 (sulfotransferase family 1A member 1)
- TGFBR2 (transforming growth factor beta receptor 2)
- TIMP3 (TIMP metallopeptidase inhibitor 3)
- TPP1 (tripeptidyl peptidase 1)
- TUBA1A (tubulin alpha 1a)
- VAT1 (vesicle amine transport 1)
- YPEL5 (yippee like 5)
- ZBED2 (zinc finger BED-type containing 2)

Decreased expression (73):
- ABAT (4-aminobutyrate aminotransferase)
- ARG2 (arginase 2)
- ATAD2 (ATPase family AAA domain containing 2)
- AURKB (aurora kinase B)
- BOP1 (BOP1 ribosomal biogenesis factor)
- CCNA2 (cyclin A2)
- CCND2 (cyclin D2)
- CCNF (cyclin F)
- CDC25A (cell division cycle 25A)
- CDK1 (cyclin dependent kinase 1)
- CDKN3 (cyclin dependent kinase inhibitor 3)
- CENPE (centromere protein E)
- CENPU (centromere protein U)
- CEP55 (centrosomal protein 55)
- CHEK2 (checkpoint kinase 2)
- COL3A1 (collagen type III alpha 1 chain)
- CPE (carboxypeptidase E)
- CXCL14 (C-X-C motif chemokine ligand 14)
- CYP1B1 (cytochrome P450 family 1 subfamily B member 1)
- DLGAP5 (DLG associated protein 5)
- DONSON (DNA replication fork stabilization factor DONSON)
- DTL (denticleless E3 ubiquitin protein ligase adapter)
- EED (embryonic ectoderm development)
- ENPEP (glutamyl aminopeptidase)
- EZH2 (enhancer of zeste 2 polycomb repressive complex 2 subunit)
- FANCI (FA complementation group I)
- FEN1 (flap structure-specific endonuclease 1)
- GBP1 (guanylate binding protein 1)
- GINS1 (GINS complex subunit 1)
- GINS2 (GINS complex subunit 2)
- GOLM1 (golgi membrane protein 1)
- GRIA2 (glutamate ionotropic receptor AMPA type subunit 2)
- GTSE1 (G2 and S-phase expressed 1)
- GUCY1A1 (guanylate cyclase 1 soluble subunit alpha 1)
- H4C3 (H4 clustered histone 3)
- HERC5 (HECT and RLD domain containing E3 ubiquitin protein ligase 5)
- HSPA14 (heat shock protein family A (Hsp70) member 14)
- ICMT (isoprenylcysteine carboxyl methyltransferase)
- IDH2 (isocitrate dehydrogenase (NADP(+)) 2)
- IGFBP5 (insulin like growth factor binding protein 5)
- KIF5B (kinesin family member 5B)
- KRT14 (keratin 14)
- LEF1 (lymphoid enhancer binding factor 1)
- MCM10 (minichromosome maintenance 10 replication initiation factor)
- MELK (maternal embryonic leucine zipper kinase)
- MMP12 (matrix metallopeptidase 12)
- MYBL2 (MYB proto-oncogene like 2)
- MYCBP (MYC binding protein)
- NAT1 (N-acetyltransferase 1)
- NCAPD3 (non-SMC condensin II complex subunit D3)
- NCAPG (non-SMC condensin I complex subunit G)
- NDC80 (NDC80 kinetochore complex component)
- NELL2 (neural EGFL like 2)
- NPY (neuropeptide Y)
- OIP5 (Opa interacting protein 5)
- P2RY14 (purinergic receptor P2Y14)
- PBK (PDZ binding kinase)
- PDE10A (phosphodiesterase 10A)
- PLAC8 (placenta associated 8)
- PLOD2 (procollagen-lysine,2-oxoglutarate 5-dioxygenase 2)
- POLE2 (DNA polymerase epsilon 2, accessory subunit)
- PRC1 (protein regulator of cytokinesis 1)
- PRKCH (protein kinase C eta)
- RFC3 (replication factor C subunit 3)
- RFC5 (replication factor C subunit 5)
- SMC2 (structural maintenance of chromosomes 2)
- STEAP1 (STEAP family member 1)
- TMPO (thymopoietin)
- TOP2A (DNA topoisomerase II alpha)
- UBE2S (ubiquitin conjugating enzyme E2 S)
- USP7 (ubiquitin specific peptidase 7)
- VRK1 (VRK serine/threonine kinase 1)
- ZWINT (ZW10 interacting kinetochore protein)

Gene set: BRD-K57282030_JW-7-24-1_MDAMB231_24_h_3.33_um
